Set: CPC006 SNGM 6H-cay10594-20.0
Species: Homo sapiens
Database: Enrichr library LINCS L1000 Chem Pert
Set type: genes differentially expressed after treatment with a drug or compound
Resource: https://clue.io/

Up-regulated or higher (101):
SOX11, CACYBP, ZRSR2, TANC2, APEH, DNM1L, GAR1, IL16, ADCY2, LOX, CMAS, CTSL, CBLL1, PTN, LSM14A, NR3C1, CEP170, L1CAM, ITGB1BP1, ATP6V1C1, EXT1, PATJ, GPAA1, AK2, AKAP13,
MYO10, EHD2, FOXM1, LIMK1, RREB1, HDGFL3, KRIT1, MLEC, PPIC, ZNF493, ABCC8, CHRDL1, GLRX, HEG1, CCR1, MNAT1, HAX1, DSG2, KAT8, RPA1, CYP2R1, PHGDH, UGDH, NPEPL1, FASTKD5,
ARID4B, ACKR4, HTRA1, ATP6V0C, ITGB5, IGF1R, PLCE1, FZD2, IDS, C6orf47, CASP1, CA14, CACNB2, NR2F6, BBLN, FRZB, HNRNPA3, APOA1, NAXD, DDX27, IGHM, FOXG1, ATXN10, LRFN4, NPFFR1,
HBB, VPS26C, PRKD3, PKLR, EYA2, ABCC6, PTK2B, TCF21, BRD3OS, REEP4, CBFA2T2, MARS1, TICAM1, KIF3C, GNB5, INSL3, KCNA6, TRIM13, ENTREP3, DAP, JTB, CCDC144A, PKIG, ERLIN1, SGF29,
GNPAT

Down-regulated or lower (77):
ACSBG1, IKBKE, GFRA2, TXNL4B, DLG3, EHMT1, ADSL, ATP6V1E1, CCDC30, KLHL20, ACO2, GPR22, GNRHR, BMP2K, CAPN10, SLCO5A1, ERAP1, UBE3C, AP3S2, CSGALNACT2, AKR1C1, MYDGF, CCL5, FKBP1A, SMARCA4,
DHRS9, CHD8, ITCH, INPP1, LOC100287483, ALOX5, ALPK3, BMP1, SCP2, CSTF2, KIR3DL1, AKR1B1, APBB2, TSKU, ATP6V0A1, RXYLT1, SMARCD2, ACADL, DPM3, ATG4A, RMC1, ZMYM2, ZNF862, CEP85, PSMD10,
CADM4, CASKIN2, RAI14, CPNE6, DEPDC5, CEP135, ATF5, OGFRL1, NAV2, DBR1, IL12A, GTSE1, FGFR4, DKK3, HEMK1, CDH4, ZNF821, TCTN1, C11orf71, CBR3, RELB, KCND3, TRIB1, GOLGA1, HNRNPAB,
CPOX, PRRC2C
